# cefotetan-1319

Organism: Homo sapiens
Source: Harmonizome dataset CMAP Signatures of Differentially Expressed Genes for Small Molecules
Set type: small molecule perturbation
Association: gene-small molecule associations by differential expression of gene following small molecule perturbation
Measurement: gene expression by microarray

Increased expression (99):
ACAP1, ACTR5, APC, BBS7, BCL2L1, BORCS6, BTBD8, C5, CDA, CNTLN, COX6A2, CRISPLD2, CYP3A4, DDX3X, DESI2, DNAJB4, DOK5, DPH5, DSCAM, DYRK3, ELL2, ENO3, ERN2, EXOC7, FCAR,
FMO4, FNDC3A, FOXC1, GALK2, GART, GM2A, GNG7, GNS, GPR137, GRM1, H6PD, ICAM2, IFNA14, IKZF5, IL6ST, INPP4A, IPO8, IZUMO4, KLF3, KMT5A, KYNU, MACF1, MAP7, MAPK8, MDM2,
MID1, MINK1, MNMIP1, MVD, NEK9, NSD3, NUPR1, ORAI2, PDLIM7, PDPN, PHACTR2, PIK3IP1, PIP5K1A, PMP22, PPP1R7, PRUNE1, PTCRA, PTGDS, RASA3, RELN, RIBC2, RIGI, SCAPER, SCARB1, SEMA3F,
SERPINI2, SGCB, SIN3B, SLC30A5, SNAPC4, SOX21, SPATA2L, SYNJ1, TDRD3, TEC, TEDC2, TLE4, TMEM259, TRIM14, TRIP11, TSC22D3, TTLL1, TTLL3, TYMP, UTP18, VDAC3, ZBTB22, ZNF589, ZNF783

Decreased expression (98):
UBQLN4 GATB PEX13 ANO10 RPAP1 SNORA21 ANTKMT WNT10B NHEJ1 CYBA SLC9A8 RCL1 CEP97 PLXND1 AGBL5 MOGS CA5BP1 DNAJC3 CDKN2D ASB6 STIM1 C5AR1 ORC2 RPP38 GTF3C5
ECI2 SHPK MAGEF1 POLH GSTM2 CBX7 ACP3 USB1 MON1B RPUSD2 TMBIM1 NABP2 BICRA PLEKHA5 NAA80 TSPAN14 KAT2A CCDC69 HERC6 SLC4A2 CCT6B LRRK1 PNOC DHDDS KCTD15
NLRX1 CIC KLHDC4 IFITM3 AIM2 CLSPN BSCL2 SATB1 PPAN AP4M1 MYL5 PNPLA6 PJA1 CMTR1 PPIP5K1 DNMT3B TRAPPC14 FZD2 C8orf44 GDI1 FOSB MANSC1 SIDT1 RNF141 WT1-AS
TOLLIP VASH1 RAB5B H2AC25 SNHG20 CHST2 FAM222B ARF5 UBE2O SMA4 ZNF623 MRGBP CISH KRI1 CGREF1 JADE3 PUS7L RPL23AP32 FAM86B1 GUSBP3 ZNF629 UNKL MANBA
